Gene list: BRD-K91937579_-666_HEPG2_6.0_h_10.0_um
Species: Homo sapiens
Database: Harmonizome dataset LINCS L1000 CMAP Signatures of Differentially Expressed Genes for Small Molecules
Set type: small molecule perturbation
Association: gene-small molecule associations by differential expression of gene following small molecule perturbation
Measurement: gene expression by L1000 assay

Increased expression (63):
1060P11.3, ADAMTS1, APBB2, APOLD1, ATF3, BCL6, CCN1, CD24, CHI3L1, CHIC2, CNPY3, CXCL10, CXCL11, DDIT4, DUSP1, DUSP2, EGR1, EGR2, EGR3, EIF5A, ETS2, FABP6, FHL2, FOSB, FOSL1,
GADD45B, GATA6, GCLC, GEM, HBEGF, HES1, ID2, IDO1, IER3, JUN, KCNE4, MAFF, MEIS2, MT1E, MT1F, MT1G, MT1X, MYC, NR3C1, NR4A1, NR4A3, PLOD2, PMAIP1, PRR7, PRSS3,
PSPH, RGS2, RGS4, RUBCNL, SERPINA3, SERPINE1, SOX11, STC2, TCL1A, TMEM158, TSC22D1, VEGFA, ZFP36

Decreased expression (26):
SLC39A8 FLRT2 TCN1 KHDC4 S100P AZU1 LAPTM4B MFAP3L NR2F2 HSPA1A CALR TNIP1 IQGAP2 MXRA5 GOLGA8A TUBB2A CCNF DEFB1 CHL1 IGKV1-5 MEGF9 CAST FRZB LPCAT1 HSPA8
TFAP2A
